# QPCT

Organism: Homo sapiens
Source: Harmonizome dataset LINCS L1000 CMAP CRISPR Knockout Consensus Signatures
Set type: gene perturbation
Association: gene-gene associations by differential expression of gene A following perturbation of gene B
Measurement: gene expression by L1000 assay

glutaminyl-peptide cyclotransferase. This gene encodes human pituitary glutaminyl cyclase, which is responsible for the presence of pyroglutamyl residues in many neuroendocrine peptides. The amino acid sequence of this enzyme is 86% identical to that of bovine glutaminyl cyclase. [provided by RefSeq, Jul 2008] (NCBI Entrez Gene Database, 25797)

Increased expression (250):
SIRT3, PCNA, MSX1, RHOB, H1-0, MMP1, CD58, DSP, LEF1, SPINK1, ANKRD11, DCK, MAN2A1, AGR2, GGH, MNAT1, CD200, HPGD, ANXA3, SNX7, NEK7, SDC2, PDE4DIP, SGPP1, ABHD3,
REV3L, TYMS, TPBG, CA2, GLUL, PERP, CHPT1, PWP1, EMP1, WEE1, PGGHG, SLC38A2, RCAN1, SPRY1, ACSL5, ELL2, SELENOP, S100P, H2AX, ABAT, ME2, CTSZ, AZIN1, PKP2, SLC16A1,
SIAH2, TGIF1, CLEC11A, SALL1, BIRC2, CCNE2, P2RY14, ARL6IP1, SLBP, PCLAF, ATP1B3, CHKB, FOXG1, TIMP3, DCPH1, SIPA1L1, QPCT, MAP1LC3B, EIF1AY, GPR37, MERTK, CANT1, BLTP3B, HACD1, TOB1,
MYBPC1, DNAJC15, PDCD10, SPEN, FKBP11, SLCO4A1, PLIN2, CHORDC1, VDAC1, CTSK, TESC, ERBIN, MAP7, CD99, DNTT, MMP9, LGALS4, ELP1, ELOC, CLDND1, HIGD1A, PAWR, MPZL2, GEM, CD69,
ARAP2, KIF14, ESRP1, CKS2, G3BP1, FZD5, PUF60, ROCK1, SELL, ARPP19, ESR1, RNPS1, SMAGP, VPS4B, ARMC1, ZNF165, C11orf58, ITGA6, SOX17, HSPB1, CST3, PPP1R12A, OXSR1, COQ8A, MEX3C,
SLC2A3, CPT1A, GPR88, KPNA2, SLC30A1, TSPAN13, TTN, TMF1, ITM2C, SERPINI1, AKAP7, CLDN4, CHMP1B, H1-10, HSPE1, DNAJA1, HBD, E2F5, ZNF107, PMAIP1, GRAMD2B, CA8, APOLD1, DERA, RPS4Y1,
CXCL13, DNAJB6, CAPZA2, TNNT1, ACTA1, PTTG1IP, SYBU, NRBF2, NEDD4, NT5E, PAM, ELF1, CXCL11, TACC1, FGFR3, ATP1A2, PTPRK, KLHL41, PTER, KDM3A, PPBP, ANKRD28, CCND2, PPP2R5E, FCGRT,
F13A1, ASXL1, RAPGEF4, STK32B, SULF1, COMP, CCN2, DUSP14, MANSC1, SH3BGR, SMAD7, CTNNA1, FAM111A, NEDD9, DYNLL1, WWP1, LRRC15, RUBCNL, TAF4, YWHAE, GABARAPL2, TMEM70, OLFML2B, HSPA4L, PSG5,
RAMP1, CDO1, ARID4B, AP1AR, FMO5, PTBP3, H2AZ1, SCGB2A1, CTNNA2, GATA3, ALDH5A1, IARS2, LACTB2, FILIP1L, CHST7, ECM1, PRELID3B, CXCL3, PCDH9, RAB5A, MYL2, YEATS4, OSBPL2, PLEKHF2, FAM169A,
LGR5, GFAP, GCH1, MOB4, SOD2, UAP1, SLC19A2, PLPP1, TAC1, FYN, LAMC2, MET, TLK2, RBM7, AGT, G0S2, SH3YL1, RSRP1, MMP12, ENPP2, MYB, GNAS, HAS2, GLUD2, TMEM230

Decreased expression (250):
SFRP1 LIMCH1 DEFB1 EIF5A RARRES1 PDZK1IP1 KRT7 PIP REEP1 SUSD4 SDC1 AQP3 L1CAM AKR7A2 PRKACB PROM1 SLPI LGALS13 SNAP25 INA PLAAT4 TRIB2 SERPINB6 GPX3 NEFH
AHNAK2 CES1 LOC283683 NMU NR2F1 MAFB PEG10 CRABP1 NTS NVL NAV3 STMN2 ABCA3 PRSS21 MEF2C MAP4K4 CLGN ABLIM1 GALNT14 H1-2 FMO2 RNF167 LCP1 KLK11 ALDH1A3
DMBT1 FRZB VTCN1 CSTA NUPR1 HOXC6 RTN1 ARHGAP29 MLPH ADGRG1 TACSTD2 RGS4 KAZN HOPX CX3CR1 STC1 CDH6 SUPV3L1 NDNF SCGB2A2 NR2F2 LAMP5 NNMT CHST1 KLK8
PARP2 CHRDL1 LY86 AHNAK SLC43A3 TXNDC9 TFAP2C SFTPC KLK10 TYROBP CTBP2 XPO7 C1orf115 FABP4 GSTP1 CD93 IRAK1 BASP1 FRY NELL1 HOXA5 DEGS1 LGALS1 UCHL1 GABRE
EPRS1 FASN DDX42 FMO1 ADAMTS1 FOLR1 TPCN1 CTSW BCL11A CYP4B1 NETO2 CRYAB ADGRG6 SEL1L3 SPINK2 NMNAT2 APOC2 DDX10 BST2 TRIM29 HEATR1 PCGF2 SLC3A1 PAPSS2 FOSB
WNT5A PNMA8A SLCO3A1 AKR7A3 ETFB DUOX1 CST6 MGP LST1 NEFM SYNM BPIFA1 GPD1L WWC1 RPL10 FCN3 PARP1 CHST15 MGLL PDZRN3 CCR2 ADCY9 GPNMB LAT2 SLC34A2
GPRC5C CUTA ST6GAL1 AKR1B1 GATAD2A CPS1 LRP2 TSLIG3A ANXA1 PLAAT3 BMP6 SV2B RASL11B ICAM2 C3 MAL SNHG32 PSMB9 TKTL1 NKG7 PITX3 MX2 TMEM164 NPR1 UCP2
OLFM1 VIM H2BC5 SRM CYBA DHRS9 PRPH SSR4 ADGRL2 AQP1 SLC39A8 TMEM45A ASS1 ZIC1 BLTP2 SLC2A9 CD300A CASP2 TMSB15A RUNX1 BNC2 FAM13A AP3M2 RET IKBKE
PTGIS TNFSF10 CIAPIN1 SFTPA2 LCN2 ARL4C LPCAT1 H2BC12 MEN1 TNS3 LAS1L EPHX1 DAP FBL GDPD5 EMP3 EHD2 NAV2 NKX3-1 SFTPD RPS17 SYNE2 ANOS1 CD27 BAMBI
DCXR DNAJC7 THBD NCKAP1L IGFBP4 PRAME COPG1 FADS1 TBC1D9 PDLIM3 NUP93 MSRB2 SPPL2B UTP14A SH3BP4 IGFBP2 MSN PGAP4 QDPR ENTPD4 ACP3 C7 CPA4 KRT17 G6PD

Link: https://ncbi.nlm.nih.gov/gene/25797
